Organism: Homo sapiens
Source: Harmonizome dataset LINCS L1000 CMAP CRISPR Knockout Consensus Signatures
Set type: gene perturbation
Association: gene-gene associations by differential expression of gene A following perturbation of gene B
Measurement: gene expression by L1000 assay

Increased expression (248):
RPS4Y1, EIF1AY, FGFR3, KDM5D, MAP7, IRX5, THAP11, SSBP2, IMPA2, BIRC5, SLC3A1, ZBTB18, ABCC4, AUTS2, DCXR, RRAGA, TRIM28, TBC1D16, WASF1, PIMREG, FASN, CCNF, SLC6A8, H2AX, HMGB2,
FOXM1, GTSE1, KIF20A, DDX3Y, DPYSL2, AKR7A2, ELN, SRC, LMNB2, THOC6, CRYM, LBR, SUV39H1, TSPAN4, RPA3, BMP4, CDKN1B, ISYNA1, SLC37A4, GLB1L2, BCL7B, HMGB3, TXNDC9, DLGAP5, LGR4,
PAN2, OIP5, SLC2A4RG, PRODH, GUSB, RNPS1, DDAH1, CCNB2, ESPL1, BCAT2, PSPH, CHKB, INTS1, SPAG5, HYOU1, MBOAT7, AURKA, CD320, CXCL14, MUC2, PCP4, NTS, EXOSC4, AMD1, SAP30,
RANBP1, MAD2L1, CTBP2, PFKM, CDC25B, SPINK2, NUDT1, SPC25, FBXO5, PTP4A2, GLOD4, OLFM4, CIT, COMP, IPO9, SLC4A2, IQCE, TOP2A, NME4, HADHA, TROAP, NUDT11, POLD2, REG3A, PARPBP,
MYCN, NUSAP1, PAFAH1B3, NUP107, NEK2, RNF43, HMGB1, HMGN3, DNAAF5, TMEM106C, DEFA5, L1TD1, VEGFB, IGFBP1, SAC3D1, TK1, DUOX2, SUOX, POLR2L, DBF4, KRT20, CDC7, UNC119B, WRAP53, AKR7A3,
SLC7A8, NCAPD3, DNMT3A, AURKB, ZDHHC4, POLE2, DEFA6, HMGN4, YEATS4, PLK1, ICMT, PFAS, NPY, NEIL3, MYBL1, CDC42BPB, TRAPPC4, YKT6, CBS, LPCAT1, CDCA3, LDOC1, SLC27A5, HMG20B, DEAF1,
LMNB1, CNNM3, CEBPA, LOC283683, UBE2C, RAD51AP1, RAC3, E2F2, LSM5, TTC38, PRKAR2B, TRMT5, CBX3, ZNF580, TIMELESS, LIN28A, RACGAP1, G3BP1, TPSAB1, TSEN34, SF3A2, LIG1, FXYD2, PLCB3, CCKBR,
FANCG, USP9Y, NSD2, HOXC10, PCCA, TIMM22, TACC3, RTN3, KIF15, EIF3L, TAF5, KIF11, PTOV1, CBX5, COL4A3, NAA40, POGLUT2, AHDC1, FBXL14, CABIN1, ATP5F1D, PTPRD, NKX2-1, ITGA8, KANK2,
GALNT11, TMEM109, DGKZ, CADPS2, PRRC2A, CDT1, B3GNT1, TMA16, RXYLT1, PNPLA6, INTS15, NMU, CLGN, DTYMK, ARG2, TNK2, MSANTD2, CDCA8, ECT2, FAM13A, NTHL1, KPNA2, CCDC92, MYG1, SNRNP40,
MCRS1, SRSF3, MCM5, SAXO6, MAZ, SIRT3, TMEM39B, POLE, TMT1A, PRKCB, MRGBP, CDC45, FABP6, TMEM38B, OGFOD3, POLD1, SLC35E2B, MACROD1, AGPAT5, MCUB, NCAPG, GINS1, TARDBP

Decreased expression (250):
IFI27, KRT17, IFI44L, SLPI, TACSTD2, KRT14, TNFSF10, CXCL8, KRT23, LTF, S100P, ATF3, ISG15, XIC, MX1, CDKN1A, GPRC5A, FXYD3, HSPB1, RELB, EMP1, C3, SERPINB2, KLK10, TNFAIP3,
AKAP12, SERPINA1, CXCL10, KRT5, IFIT1, MMP7, KRT7, IFI44, ABLIM1, CSTA, IL32, DEFB1, IFIT3, GABRP, ABCG1, SERPINB5, CXCL13, RGCC, DHRS2, LAMC2, ITGA6, PALMD, FN1, KLF6, S100A2,
SAT1, AZGP1, HSPA1A, IFI6, CFB, CCNA2, SNAI2, MXRA5, CCN2, TM4SF1, IFI16, C1S, JUNB, ID3, ARHGEF3, S100A7, COL15A1, NEAT1, CD14, ABCA1, CNTN1, DSP, INHBA, GPM6B, ISG20,
THBD, NCF2, TRIM22, MT2A, PLAU, FOXO1, CRYAB, EGR3, BIRC3, BTG2, TRIM29, ANXA1, OLFML2A, MCL1, HMOX1, LAMB3, IL1RN, CAMK2N1, PSAP, THBS2, CCL20, HEY1, SLC2A10, ELF1, IFIH1,
EGR1, LUM, HERPUD1, NAB1, STX12, PERP, COL1A1, HSPA6, CD55, ASAP1, ALOX5AP, PTK2, ZBED2, CTTN, DNAJB9, OAS2, S100A9, CXCL2, KRT6A, OPTN, CD59, ACTA2, CD93, DUSP5, FABP5,
EFNA1, DNAJB2, NRCAM, DCN, SP110, TSPAN31, DEPP1, EGR2, KYNU, GBP2, SAMD9, STAT1, KLF9, ADM, PLAUR, CLIC5, ADAM10, SPRR1B, TEX10, ARMCX3, LCN2, CADM1, SLC6A14, RAB11FIP1, RBMS1,
S100A14, LYPD3, MIR22HG, AHNAK, HECA, CLDN7, C1QA, COL6A3, P4HA2, RFTN1, FABP4, KRT6B, SERPINB9, EIF5, GRAMD2B, SCEL, TCIM, TAGLN2, FRMD4B, KLF5, SLC31A2, NT5E, HBP1, CTSH, FHL2,
UBE2H, TIPARP, NFKBIA, TNFAIP2, LMO2, CHI3L2, ZMAT3, EGFL6, KLHL24, GBP1, CAV1, DAAM1, SERTAD2, ACTN1, PRNP, TNFRSF12A, MYO1B, ANXA2P2, KLK5, HERC6, PIK3IP1, ENTPD1, FGF1, RND3, RTP4,
RIOK3, ID4, CALML5, POLDIP2, OAS3, LAMP3, NMD3, CAV2, PHF11, ABCA8, TJP2, ZKSCAN1, TUFT1, FABP7, EIF2S3, S100A10, CRK, LYST, PMAIP1, ARHGEF6, NRBF2, MAFF, TUBB2A, F2RL1, CD53,
MX2, HLA-DQA1, S100A8, LHFPL6, HSP90AA1, PDZD2, LY75, ADAMTS5, H2AC6, REEP5, TCN1, ADAMTS1, INPP4B, CANX, CEACAM1, MAP1LC3B, LCP1, GLRX, HBEGF, AIM2, TMEM45A, LPXN, LPAR6, CA2, RIGI

Set: GPC4
glypican 4. Cell surface heparan sulfate proteoglycans are composed of a membrane-associated protein core substituted with a variable number of heparan sulfate chains. Members of the glypican-related integral membrane proteoglycan family (GRIPS) contain a core protein anchored to the cytoplasmic membrane via a glycosyl phosphatidylinositol linkage. These proteins may play a role in the control of cell division and growth regulation. The GPC4 gene is adjacent to the 3' end of GPC3 and may also play a role in Simpson-Golabi-Behmel syndrome. [provided by RefSeq, Jul 2008] (NCBI Entrez Gene Database, 2239)
Link: https://ncbi.nlm.nih.gov/gene/2239
